Organism: Homo sapiens
Source: Harmonizome dataset Tahoe Therapeutics Tahoe 100M Perturbation Atlas
Set type: drug perturbation
Association: gene-drug perturbation associations by differential expression of gene following drug perturbation
Measurement: gene expression by RNA-seq

Increased expression (100):
- HSP90AA1 (heat shock protein 90 alpha family class A member 1)
- RPS12 (ribosomal protein S12)
- KYNU (kynureninase)
- RPS6 (ribosomal protein S6)
- RPL37A (ribosomal protein L37a)
- RPS8 (ribosomal protein S8)
- HSP90B1 (heat shock protein 90 beta family member 1)
- GAPDH (glyceraldehyde-3-phosphate dehydrogenase)
- RPL31 (ribosomal protein L31)
- RPS3 (ribosomal protein S3)
- VIM (vimentin)
- DST (dystonin)
- SQSTM1 (sequestosome 1)
- RPS4X (ribosomal protein S4 X-linked)
- INTS6 (integrator complex subunit 6)
- PRKN (parkin RBR E3 ubiquitin protein ligase)
- MAML3 (mastermind like transcriptional coactivator 3)
- LDHA (lactate dehydrogenase A)
- EEF2 (eukaryotic translation elongation factor 2)
- SMOC1 (SPARC related modular calcium binding 1)
- RPS23 (ribosomal protein S23)
- HERC4 (HECT and RLD domain containing E3 ubiquitin protein ligase 4)
- NPM1 (nucleophosmin 1)
- IMMP2L (inner mitochondrial membrane peptidase subunit 2)
- RPL26 (ribosomal protein L26)
- PDLIM5 (PDZ and LIM domain 5)
- RPS29 (ribosomal protein S29)
- RPS2 (ribosomal protein S2)
- ZSWIM6 (zinc finger SWIM-type containing 6)
- RPS17 (ribosomal protein S17)
- DYNC1H1 (dynein cytoplasmic 1 heavy chain 1)
- RPL7A (ribosomal protein L7a)
- RAD51B (RAD51 paralog B)
- RPS27 (ribosomal protein S27)
- FTL (ferritin light chain)
- PDE10A (phosphodiesterase 10A)
- ENO1 (enolase 1)
- RACK1 (receptor for activated C kinase 1)
- SH3KBP1 (SH3 domain containing kinase binding protein 1)
- ADARB2 (adenosine deaminase RNA specific B2 (inactive))
- PITPNC1 (phosphatidylinositol transfer protein cytoplasmic 1)
- RPL9 (ribosomal protein L9)
- ASPH (aspartate beta-hydroxylase)
- EXT1 (exostosin glycosyltransferase 1)
- MT2A (metallothionein 2A)
- RPL12 (ribosomal protein L12)
- COL8A1 (collagen type VIII alpha 1 chain)
- EEF1A1 (eukaryotic translation elongation factor 1 alpha 1)
- RPS13 (ribosomal protein S13)
- RPL11 (ribosomal protein L11)
- RPS27A (ribosomal protein S27a)
- RPS19 (ribosomal protein S19)
- VCL (vinculin)
- FMNL2 (formin like 2)
- RPL13A (ribosomal protein L13a)
- RPL37 (ribosomal protein L37)
- DNAJC5 (DnaJ heat shock protein family (Hsp40) member C5)
- TPT1 (tumor protein, translationally-controlled 1)
- RAB3B (RAB3B, member RAS oncogene family)
- GOLGB1 (golgin B1)
- PKM (pyruvate kinase M1/2)
- GLRX (glutaredoxin)
- RPS25 (ribosomal protein S25)
- RPL23 (ribosomal protein L23)
- SAMD4A (sterile alpha motif domain containing 4A)
- DPP10 (dipeptidyl peptidase like 10)
- ATXN1 (ataxin 1)
- HSPA8 (heat shock protein family A (Hsp70) member 8)
- RPL7 (ribosomal protein L7)
- RPL36A (ribosomal protein L36a)
- IGFBP3 (insulin like growth factor binding protein 3)
- SEPTIN9 (septin 9)
- RPL27 (ribosomal protein L27)
- ANXA2 (annexin A2)
- SMAD2 (SMAD family member 2)
- CTSL (cathepsin L)
- RPL36 (ribosomal protein L36)
- EEF1G (eukaryotic translation elongation factor 1 gamma)
- SPTBN1 (spectrin beta, non-erythrocytic 1)
- EIF1 (eukaryotic translation initiation factor 1)
- MAP7 (microtubule associated protein 7)
- APLP2 (amyloid beta precursor like protein 2)
- FNIP1 (folliculin interacting protein 1)
- MCL1 (MCL1 apoptosis regulator, BCL2 family member)
- RPLP2 (ribosomal protein lateral stalk subunit P2)
- CREB3L2 (cAMP responsive element binding protein 3 like 2)
- RABGEF1 (RAB guanine nucleotide exchange factor 1)
- AUTS2 (activator of transcription and developmental regulator AUTS2)
- BNIP3 (BCL2 interacting protein 3)
- TPM3 (tropomyosin 3)
- RPL38 (ribosomal protein L38)
- HDAC4 (histone deacetylase 4)
- SPTAN1 (spectrin alpha, non-erythrocytic 1)
- NRDC (nardilysin convertase)
- HSPE1 (heat shock protein family E (Hsp10) member 1)
- AKAP9 (A-kinase anchoring protein 9)
- RPL19 (ribosomal protein L19)
- KRT19 (keratin 19)
- STC2 (stanniocalcin 2)
- GBE1 (1,4-alpha-glucan branching enzyme 1)

Decreased expression (100):
FN1, NAMPT, HSPA5, TMSB10, CD55, SEMA3A, SPAG9, TM4SF1, NUCKS1, RASSF8, RBMS3, NRCAM, CXCL8, PTPN12, ERO1A, RTN4, ZC3HAV1, NEK7, EIF4A1, CD109, S100A6, TXNRD1, OGA, WARS1, HIF1A,
CNOT2, ELL2, ADAMTS6, USP3, RBM39, RBPJ, GNAS, TFPI, PRKD3, PGK1, PLCB1, TMSB4X, MAP4K4, TRIO, SCN3A, NCOA7, TMX4, MAP3K2, MATR3, BIRC6, AGFG1, CANX, BRWD3, ZEB2, PDE3A,
TENT5A, PALLD, PTGR1, SOX4, KMT2C, ITGB1, NPEPPS, SMYD3, BASP1, WDR45B, LAMB1, PJA2, SAR1A, HELZ, CDK17, SRPK2, ZNF292, KDM3A, TFPI2, FAM13A, FNDC3B, ATP13A3, ARID4B, SLC7A2, QPCT,
TM9SF3, SLC39A8, SOD2, NCOR1, RICTOR, B4GALT5, SCD, GARS1, RGS2, TRA2A, MGAT5, ZMYND8, IFIH1, UGCG, INHBA, PDPK1, WDFY2, ZFC3H1, MARCHF6, PSMD14, PDGFA, ITGBL1, SLC25A36, PBX1, HILPDA

Gene list: LY2090314_NCI-H460
LY2090314 perturbation in NCI-H460 cell line (Tahoe Therapeutics)
